LJP005 HCC515 24H-AZD-8330-10
Homo sapiens, Enrichr library LINCS L1000 Chem Pert

Set type: genes differentially expressed after treatment with a drug or compound
Resource: https://clue.io/

Up-regulated or higher (135):
- AAMDC (adipogenesis associated Mth938 domain containing)
- ABAT (4-aminobutyrate aminotransferase)
- ADIRF (adipogenesis regulatory factor)
- ADM (adrenomedullin)
- AKR1C1 (aldo-keto reductase family 1 member C1)
- AKR1C2 (aldo-keto reductase family 1 member C2)
- AKR1C3 (aldo-keto reductase family 1 member C3)
- ALDOC (aldolase, fructose-bisphosphate C)
- ANXA4 (annexin A4)
- AOPEP (aminopeptidase O (putative))
- ATP9A (ATPase phospholipid transporting 9A)
- BTG1 (BTG anti-proliferation factor 1)
- CALB1 (calbindin 1)
- CAPN1 (calpain 1)
- CARMIL1 (capping protein regulator and myosin 1 linker 1)
- CAT (catalase)
- CCN3 (cellular communication network factor 3)
- CCNG2 (cyclin G2)
- CD9 (CD9 molecule)
- CDH1 (cadherin 1)
- CEBPD (CCAAT enhancer binding protein delta)
- CES1 (carboxylesterase 1)
- CFB (complement factor B)
- CLIC3 (CLIC family member 3)
- CLU (clusterin)
- CRIP1 (cysteine rich protein 1)
- CRYAB (crystallin alpha B)
- CST3 (cystatin C)
- CTSB (cathepsin B)
- CYP1B1 (cytochrome P450 family 1 subfamily B member 1)
- DHCR24 (24-dehydrocholesterol reductase)
- DNAJB2 (DnaJ heat shock protein family (Hsp40) member B2)
- DNAJC15 (DnaJ heat shock protein family (Hsp40) member C15)
- DSP (desmoplakin)
- EPHX1 (epoxide hydrolase 1)
- ERAP2 (endoplasmic reticulum aminopeptidase 2)
- F13A1 (coagulation factor XIII A chain)
- FKBP14 (FKBP prolyl isomerase 14)
- FOSL2 (FOS like 2, AP-1 transcription factor subunit)
- GLUL (glutamate-ammonia ligase)
- GNS (glucosamine (N-acetyl)-6-sulfatase)
- GSN (gelsolin)
- H2AC6 (H2A clustered histone 6)
- HERPUD1 (homocysteine inducible ER protein with ubiquitin like domain 1)
- HMGCS1 (3-hydroxy-3-methylglutaryl-CoA synthase 1)
- HMOX1 (heme oxygenase 1)
- HOMER2 (homer scaffold protein 2)
- HSPB1 (heat shock protein family B (small) member 1)
- IDH1 (isocitrate dehydrogenase (NADP(+)) 1)
- IL1B (interleukin 1 beta)
- INSIG1 (insulin induced gene 1)
- ISG15 (ISG15 ubiquitin like modifier)
- JAG1 (jagged canonical Notch ligand 1)
- JUP (junction plakoglobin)
- KRT5 (keratin 5)
- LCN2 (lipocalin 2)
- LGALS3 (galectin 3)
- LMBRD1 (LMBR1 domain containing 1)
- MAFB (MAF bZIP transcription factor B)
- MAGED2 (MAGE family member D2)
- MAOA (monoamine oxidase A)
- MME (membrane metalloendopeptidase)
- MPPED2 (metallophosphoesterase domain containing 2)
- MSMO1 (methylsterol monooxygenase 1)
- MTSS1 (MTSS I-BAR domain containing 1)
- MUC1 (mucin 1, cell surface associated)
- MYL9 (myosin light chain 9)
- NCK1 (NCK adaptor protein 1)
- NDRG1 (N-myc downstream regulated 1)
- NEBL (nebulette)
- NFE2L1 (NFE2 like bZIP transcription factor 1)
- NFIL3 (nuclear factor, interleukin 3 regulated)
- NQO1 (NAD(P)H quinone dehydrogenase 1)
- NUPR1 (nuclear protein 1, transcriptional regulator)
- PBXIP1 (PBX homeobox interacting protein 1)
- PCP4 (Purkinje cell protein 4)
- PDZK1IP1 (PDZK1 interacting protein 1)
- PENK (proenkephalin)
- PERP (p53 apoptosis effector related to PMP22)
- PI3 (peptidase inhibitor 3)
- PIK3R3 (phosphoinositide-3-kinase regulatory subunit 3)
- PLCB1 (phospholipase C beta 1)
- PRSS23 (serine protease 23)
- PYCARD (PYD and CARD domain containing)
- QPRT (quinolinate phosphoribosyltransferase)
- RAB6A (RAB6A, member RAS oncogene family)
- RALGDS (ral guanine nucleotide dissociation stimulator)
- RETREG1 (reticulophagy regulator 1)
- RPS4Y1 (ribosomal protein S4 Y-linked 1)
- S100A10 (S100 calcium binding protein A10)
- S100A8 (S100 calcium binding protein A8)
- S100P (S100 calcium binding protein P)
- SAT1 (spermidine/spermine N1-acetyltransferase 1)
- SC5D (sterol-C5-desaturase)
- SCARB1 (scavenger receptor class B member 1)
- SCD (stearoyl-CoA desaturase)
- SCNN1A (sodium channel epithelial 1 subunit alpha)
- SELENOP (selenoprotein P)
- SERINC5 (serine incorporator 5)
- SERPINA1 (serpin family A member 1)
- SERPINA3 (serpin family A member 3)
- SERPINF1 (serpin family F member 1)
- SFN (stratifin)
- SH3YL1 (SH3 and SYLF domain containing 1)
- SIDT2 (SID1 transmembrane family member 2)
- SLC1A1 (solute carrier family 1 member 1)
- SLC2A3 (solute carrier family 2 member 3)
- SLPI (secretory leukocyte peptidase inhibitor)
- SNX11 (sorting nexin 11)
- SPINT1 (serine peptidase inhibitor, Kunitz type 1)
- SPINT2 (serine peptidase inhibitor, Kunitz type 2)
- SPOCK1 (SPARC (osteonectin), cwcv and kazal like domains proteoglycan 1)
- SQLE (squalene epoxidase)
- STC1 (stanniocalcin 1)
- SULT1A1 (sulfotransferase family 1A member 1)
- SYBU (syntabulin)
- SYNE2 (spectrin repeat containing nuclear envelope protein 2)
- TACSTD2 (tumor associated calcium signal transducer 2)
- TAGLN (transgelin)
- TM7SF2 (transmembrane 7 superfamily member 2)
- TMC5 (transmembrane channel like 5)
- TNNC1 (troponin C1, slow skeletal and cardiac type)
- TPM2 (tropomyosin 2)
- TPP1 (tripeptidyl peptidase 1)
- TPST2 (tyrosylprotein sulfotransferase 2)
- TSPAN31 (tetraspanin 31)
- TUSC3 (tumor suppressor candidate 3)
- UCP2 (uncoupling protein 2)
- VDAC1 (voltage dependent anion channel 1)
- VNN1 (vanin 1)
- VTCN1 (V-set domain containing T cell activation inhibitor 1)
- WFDC2 (WAP four-disulfide core domain 2)
- WIF1 (Wnt inhibitory factor 1)
- XBP1 (X-box binding protein 1)
- ZNF91 (zinc finger protein 91)

Down-regulated or lower (153):
MYBL1, POLE, LIG1, IL13RA2, USP1, RAPGEF5, CLEC2B, SPRY2, GNG11, HOPX, CENPA, HMGA1, GAL, MCM3, MAGEA3, SRM, CDC25A, PLAT, RACGAP1, TPX2, CCNF, DUSP4, HMGB2, RFC3, GINS2,
MCM7, PRC1, WEE1, ETV4, FJX1, TACC3, MKI67, DNMT1, NT5E, MAD2L1, DNAJA3, MCM10, MCM5, LRIG1, H4C3, EXO1, NEIL3, EIF4E, CDC20, FOSL1, RNASEH2A, MYC, CCNE2, BRCA1, PLCB3,
MCM6, FANCI, CKS1B, MELK, CDCA4, RRM2, NETO2, ANP32E, AURKA, RPA2, GTSE1, ZWINT, PRIM1, EZH2, LMNB2, DUT, GNAS, FANCG, NCAPG, NCAPG2, SRGN, IFI16, DTL, BUB1B, JADE2,
CCL2, TIMELESS, ESPL1, CCNA2, IFRD2, PHLDA2, C1QBP, UBE2S, KIF11, CSRP1, RRM1, PBK, AURKB, CENPE, KIF18B, LDHB, ATAD2, RANBP1, AREG, TOP2A, DLGAP5, STX1A, MCM4, TRIP13, FEN1,
MCM2, CCND1, BIRC5, ETV5, MTHFD1, PDE4B, TUBG1, PLK1, SUV39H1, CDK1, RFC2, DUSP6, BUB1, NCAPH, FABP5, TSPAN4, SPON1, ETV1, IER3, CEP55, NOLC1, POLE2, SPRY4, YKT6, GMNN,
CDC7, PLAC8, TYMS, KIF20A, MYBL2, FBL, SFRP1, GINS1, EPHA2, MAGEA6, CENPU, ASPM, PCNA, ASF1B, DHFR, HJURP, CXCL9, PCLAF, FOXM1, KIF4A, CDC6, CDC45, UCHL5, SLC20A1, CENPF,
PPAT, CXCL10, CDCA8
